Organism: Rattus norvegicus
Source: Enrichr library DrugMatrix
Set type: genes differentially expressed in rat or human cells and tissues after a compound
Resource: https://ntp.niehs.nih.gov/drugmatrix/

Up-regulated or higher (300):
Abcb6, Abcd3, Acaa1b, Acaa2, Acadl, Acadm, Acadvl, Acat1, Acox1, Acsl1, Acsl4, Acsm2, Acta2, Acy1, Adh1c, Adh7, Adi1, Adsl, Adtrp, Auh, Ahcy, Aig1, Akap4, Akr7a3, Aldh3a2,
Anp32e, Asic3, Atad3a, Atf3, Atp5f1c, Atp5f1d, Atp5mc1, Bcap31, Btf3, Btg2, Bzw1, C1qbp, Cacybp, Canx, Cavin3, Cbs, Ccdc47, Ccna2, Cct2, Cdc42, Cdk1, Cdkn2c, Cept1, Ces1c, Chchd3,
Chpt1, Cidea, Cltc, Cmbl, Coa5, Cpt1a, Cpt2, Crat, Creg1, Crot, Cycs, Cyp2c22, Cyp2c6, Cyp2e1, Cyp3a23-3a1, Cyp3a9, Dctpp1, Decr1, Dhdds, Dnaja2, Dnajc9, Dstn, Ebpl, Eci3, Eef1b2,
Ehhadh, Eif2s1, Eif2s2, Eif3g, Eif4a1, Eif4ebp1, Eif5, Emc3, Enc1, Ephx1, Ephx2, Esd, Etf1, Etfb, Fabp1, Fabp7, Fth1, G0s2, G3bp2, Gadd45a, Gars1, Gch1, Gck, Gclc, Gclm,
Gins1, Gk, Glrx3, Grpel1, Gsr, Gsta2, Gstm1, Gstt3, Hacl1, Hadh, Hadhb, Haus4, Hectd1, Herpud1, Hikeshi, Hmgb1, Hmgb2, Hmgn1, Hprt1, Hspa8, Hspb8, Hspe1, Hypk, Icam1, Ifrd1,
Immt, Ipo4, Itpa, Katnbl1, Kcna2, Kifc1, Lactb2, Larp7, Ldha, Ldhal1, Lgals8, LOC120102456, LOC685548, Lrpprc, Lsm5, Marchf6, Mbl1, Mcrip2, Mdh2, Me1, Memo1, Mfn2, Mfsd2a, Mgmt, Mif,
Mki67, Mrpl17, Mrps12, Mrps30, Mrps35, Mrps5, Mrps7, Mrto4, Mtch2, Ndufa5, Nlgn2, Nme2, Npm1, Nqo1, Nr1h4, Nsun2, Nudt7, Orm1, Pabir1, Pacc1, Paics, Pcbp1, Pck1, Pdcd2, Pdia3,
Pdk4, Perp, Pex11a, Pgam1, Pgap6, Pgk1, Pgrmc1, Pgrmc2, Phb2, Plpp2, Pnpla2, Pnrc1, Ppcs, Prdx1, Prelid1, Prps1, Psat1, Psma1, Psma2, Psma4, Psma5, Psma6, Psmb3, Psmb4, Psmb7,
Psmc1, Psmc2, Psmc4, Psmc5, Psmd2, Psmd6, Psph, Pxmp4, Rab5if, Rack1, Rad23b, Ran, Rbbp7, Rbis, Rbm8a, Rdh16, Reep6, Retsat, RGD1561181, RGD1563521, RGD1564906, Rnf10, Rpl10, Rpl10a, Rpl12,
Rpl13a, Rpl21, Rpl23, Rpl29, Rpl32, Rpl35a, Rpl39, Rps10, Rps11, Rps17, Rps19, Rps20, Rps3a, Rps5, Rps6, Rps7-ps20, Rps8, Rpsa, Rrm1, Sccpdh, Shmt2, Slc22a1, Slc25a20, Slc27a2, Slc38a2,
Slc3a2, Snrpb, Snx3, Sod1, Sod2, Sorbs1, Srm, Stard7, Stip1, Stmn1, Stradb, Suclg1, Sult1e1, Sult2a2, Tcp1, Tfam, Timcc, Timm10, Timm13, Timm23, Timm8a1, Tln2, Tm4sf4, Tmem147, Tmem14c,
Tmem97, Trir, Tuba1b, Tubb4b, Tubb5, Uba2, Ubl3, Ubqln1, Ugdh, Ugp2, UGT1A6, Ugt2b15, Uqcrc2, Uqcrh, Use1, Usp14, Vdac2, Vmp1, Vnn1, Wdr18, Xpo1, Yars1, Ywhah, Zc3h15-ps3, Zfp36l1

Down-regulated or lower (300):
Cyp1a2, Ctsc, Akr1c14, Cyp3a18, Atp5mc2, Aox1, Urod, Prdx4, Pmpca, Mgat4b, Rarres2, Cpq, Alcam, Asgr2, Pon2, Macrod1, Aadac, Dpyd, Tmed7, Cfi, Zfhx4, Fmo1, Sert1, St3gal6, Ethe1,
Selenbp1, Fmo5, Abcc6, Urah, RT1-Da, Prodh2, Apoe, Stard10, Tram1, C2, Ip6k1, Pbld1, Dio1, Cd74, Abcb11, Cox7b, Prph, Tmed9, Hao2, Otc, Aif1, Manf, Pemt, Puf60, Papss2,
Avpr1a, Ppp1r3c, Map2k5, Ctdsp1, Mgst1, Churc1, Mvd, Tacr1, Stat2, Acp2, LOC100910973, Dpys, Vps25, Nrep, Prodh1, Serpina3m, Gnb1, Os9, Cops9, Rida, Mtarc2, Pts, Slc34a2, Hsd17b6, Agxt2,
Dhtkd1, Azgp1, Apoa2, Cope, Proc, Stap2, Plpp3, Vkorc1, C4bpb, Khk, Gnmt, Hp, Nipsnap1, SULT1C1, Gabarap, Tbca, C1s, Baat, Fasn, Ndufb8, Tmem256, Hmga2, Kdelr1, Pccb, Mcee,
Apcs, Fads2, Sdc2, Ebp, Rcl1, Nrbp2, Yipf1, RGD1565889, Acly, Slc22a18, Hexa, Comt, Zfand6, Rbp1, Cyp4f6, Glul, Arap1, Tyrobp, Hrg, Lmbrd1, Pklr, C1qa, Apoc1, Sec11a, Ccl6,
Pfkfb1, Serpind1, Sult2a1, Acox2, Ldhd, Gamt, Ca3, Mpc1, Lipc, C1qc, Vtn, Nsdhl, Oas1k, Rnls, Pxmp2, Klkb1, Gc, Enpp3, Srd5a1, Bri3, LOC120101643, Ddc, Nnt, Itih4, Ccdc126,
Eif5b-ps1, Lamp1, Cdo1, Dcxr, Mat1a, Uox, Slco2b1, Serpina3c, Clp1, Nit2, Popdc2, Stac3, Aspg, Sult1a1, Ang, Serp1, Lrp1, Upb1, Alb, Rps15, Itm2c, Sparc, Pyroxd2, Abhd14b, Cpb2,
Cxcl12, Serpina11, Mtarc1, Ftcd, Luc7l2, Inmt, Abat, Usp18, Cp, Cyp2f4, Ndufb11, Scp2, Msmo1, Osgin1, Copz1, Htra1, RGD1565157, Pon1, Cd302, Plac8, Glod5, F5, Pcca, Cyp51, Fgb,
Furin, Psmb10, Rab29, Csrp1, Cyp7a1, Rnaset2, Macroh2a1, As3mt, Fcna, Gusb, F10, Pmvk, Abca8a, Grn, Atp5f1a, Mxd4, HSD3B, G6pc1, Sdhb, Cela1, Ttn, Smim14, Spcs3, Fbp1, C1qb,
Mpnd, Ifngr1, C9, Dmgdh, Rdh7, Tmem176a, Carhsp1, Egfr, Psme1, Fetub, Plg, Ca5a, Lcat, Pigr, Rnase4, Selenop, Gls2, Enpep, Cpn1, Apoa5, Hspa5, Tsc22d1, Arhgef19, Itih3, Serping1,
Naxd, Jtb, Nr1h3, Oaf, C3, Slc37a4, Naxe, Sc5d, Rdh11, Acss2, Dnase1l3, Gbe1, Adhfe1, Tpt1, Fahd2a, Nme3, C4bpa, Rab38, Napa, Tst, Serpina3n, Npc2, Pah, Park7, Smpd1,
Serpina10, Gne, Amfr, Dgat2, Pnp, Lsr, Spop, Slc10a1, Maob, Apoa1, Acad8, Pitpnb, Ube2l6, Cdc50a, Pkdcc, Bsg, Plaat3, Cth, Spp2, Cyp2a2, Wbp1l, Ostf1, Cxcl9, Slc19a2, Cyp2c11

Gene list: Geraniol-1500 mg/kg in CMC-Rat-Liver-3d
